Organism: Homo sapiens
Source: CM4AI KOLF21J CRISPRi Gene Perturbation Atlas, Harmonizome

Up-regulated genes (206):
ABCA10, ACKR3, ACTB, ALPG, ANKRD34A, ANKRD6, ANXA1, APOL5, AQP7B, ARID3C, ARL5C, ARR3, ASB4, ASB9, ASPA, BTLA, C18orf63, C1orf141, C1QTNF9B, C2orf80, C3orf22, C8orf48, CABP5, CASP4, CD226,
CD300LF, CD300LG, CDKN2B, CDX1, CFAP107, CLEC18B, CNGA3, COX6C, CRB1, CREB1, CRYBA1, CSAG2, CSNK2A3, CTSS, CYP2A13, CYP4B1, DAW1, DDN, EEF1D, EGLN2, EHBP1L1, ENDOU, ETV3L, EXOC3L4, F2RL3,
FITM1, FOXD4L5, FSCN2, GALNT8, GARRE1, GATA5, GBP6, GDF10, GJA5, GLB1L2, GLOD5, GMEB1, GNAT3, GOLGA6D, GOLGA7B, GOLGA8Q, GP6, GPBAR1, GPR12, GPR20, GPR52, GPR55, GPR6, GPX4, GSC,
GTSF1, H1-6, H1-8, HHATL, HLA-DQA1, HLF, HPGDS, IL6ST, KCNA5, KCNK2, KIAA2012, KISS1, KLK3, LGI1, LMTK2, LOC124900192, LSM10, LTB, LY6G6F, MAP3K14, MEIG1, MGP, MIS18A, MISP, MLC1,
MMD, MMP13, MND1, MT1G, MYADML2, MYBPC1, MYPN, NCF1, NHERF4, NMT2, NOG, NOX3, NPBWR1, NRG1, NTN3, NUTM2A, OAS2, OR14A16, OR2A1, OR2A25, OR5A1, OR5V1, PCDHA7, PCDHB11, PCDHGA3,
PCNP, PDCL3, PITX2, POLR2L, POTEI, POU2AF1, PROX2, PTPN22, QRFP, RAB43, RGS4, RHBDF1, RNASEH2B, RPE65, RPGR, RSAD2, RTL8C, RXRG, S100A1, SCN2B, SERPINB2, SH2D1A, SH3TC1, SHISA8, SHMT2,
SIRPB1, SIRPG, SIX2, SLA2, SLC12A9, SLC24A5, SLC38A12, SLC5A7, SLC75A1, SLC7A9, SLCO3A1, SMYD2, SOSTDC1, SPATA25, SPATS1, SPMIP10, SPRR2F, SPTLC1, SRD5A2, STAP1, STXBP2, STYX, SUSD3, TAS2R13, TBPL2,
TEKT2, TEX38, TEX48, TGM1, THOC6, TLR8, TLR9, TLX3, TMEM255A, TMPRSS12, TMPRSS15, TRIM74, TRPM1, TRPM8, TSPYL6, TTC24, TTC39C, TUBE1, TYRP1, UGT1A6, UQCR11, USP26, UTS2, UTS2R, VAMP1,
WNT8B, ZACN, ZAR1, ZC3H11D, ZNF322, ZNF366

Silenced gene: AKT1S1
